Organism: Homo sapiens
Source: Harmonizome dataset Tahoe Therapeutics Tahoe 100M Perturbation Atlas
Set type: drug perturbation
Association: gene-drug perturbation associations by differential expression of gene following drug perturbation
Measurement: gene expression by RNA-seq

Increased expression (100):
LMO7 FLNB FAT1 EEF2 THSD4 LGR5 RPL3 ITPRID2 DSPP VCL ITGA6 MYO1E PTPRB PTPRR MDM2 MPRIP F3 ITGA2 CALB1 CEMIP ZC3HAV1 MYOF PDLIM5 TBC1D8 SRRM2
BACE2 PTPRK AKAP13 SLCO1B3 NCOR2 SLCO1B3-SLCO1B7 MYO5B CD55 MYH9 GCNT3 SHROOM3 PPP3CA ACTN4 B4GALNT3 EGFR AOPEP TJP1 GOLGA3 LAMA4 SERPINB5 LAMB3 PICALM EPHA2 HNRNPH1 ZFC3H1
MYH14 MSI2 UBC RACK1 SLTM NAB1 MUC13 P3H2 MACF1 MX1 MAML2 SERPINE2 SPON1 UBE2H PPFIBP1 CTNND1 MCL1 EPB41L1 RNF213 CDK13 CTNNA1 ANKRD17 GMDS CLOCK CSNK1A1
SND1 IL1RAPL1 EZR KLF3 ETNK1 PHLDA1 RAB7A USO1 AFDN SLC7A11 HDLBP UBE3C PDXDC1 RIGI RNF217 SMAD3 ZNF638 RIMKLB CATSPERB CEACAM5 RCOR1 DHFR MICAL2 TINAGL1 CLIC5

Decreased expression (100):
RPLP1, RPS6, HSP90B1, TPT1, GAPDH, HSPA5, PTMA, RPS8, RPS19, RPL34, RPLP0, RPL35A, TMSB10, RPL37A, RPL12, RPS12, RPS25, RPL19, RPLP2, RPS24, RPS23, RPL23, RPS20, RPS17, RPL13A,
RPL9, RPS16, PDE4D, HSPD1, RPS3, RPL5, RPS27A, NAP1L1, RPS21, RPL28, RPL17-C18orf32, RPS29, RPL26, HSP90AA1, RPL36, RPL27A, RPS14, TAF1D, RPL31, RPS27, TAX1BP1, TXNRD1, EIF1, RPS5, HMGB2,
RPL35, RPS2, AP3B1, ACTG1, HNRNPA2B1, RPL37, USP3, RPS11, SMC4, RPL11, TOP2A, RPS15, P4HB, RPL32, S100A10, CENPF, FBXO32, SEPTIN7, ASNS, NFIA, HMGB1, ZNF292, UBA6, COG5, ATXN1,
DLG1, RPL18, SEC61G, BDP1, RPL23A, RPL8, EREG, PDIA3, PHIP, NPM1, LUC7L3, RPL7A, SLC12A2, RPL38, RAD21, RPS13, CD2AP, FTL, MLLT3, TNFRSF10B, S100A9, NUCKS1, RPS10, BZW2, BBX

Gene list: Imiquimod (hydrochloride)_LoVo
Imiquimod (hydrochloride) perturbation in LoVo cell line (Tahoe Therapeutics)
